# Synchronize Embryo-Endometrial On-Time Success GSE113065 2

Organism: Mus musculus
Source: Enrichr library RNAseq Automatic GEO Signatures Mouse
Set type: genes differentially expressed between conditions of a GEO RNA-seq study

Up-regulated or higher (250):
Bdh2, Mtcp1, Cyp39a1, Acp6, Arrdc1, Rab40b, Mylip, Zfp579, Csf2ra, H60c, Gk5, Fgf18, Apol9b, Chkb, Stk26, Ccdc39, Il17re, Gigyf1, Gm16505, Tmem45b, Fbxl12, Arhgef4, AC109138.1, Araf, Tle2,
Cyp4x1, Chp2, Amy1, Pgrmc1, Mink1, Pappa, Slc6a17, Scnn1a, Ring1, Lrrc26, Zfp467, Rab11fip1, Hnrnph3, Txndc16, Ephx1, Gprasp2, Pou6f1, Igsf3, Klhl32, Fbrsl1, Inpp1, Pnck, Pllp, Gm28437, H2ac25,
Mettl23, BC064078, Itprid2, Cmpk2, Tjp3, Myb, Gpr21, Nrip1, Msl1, Ppcdc, Col28a1, Rnf167, Ptpn22, Usf1, Porcn, Metap1d, Sfi1, Hip1r, H2-Q2, Tagln, Bcl2l15, Pcnx2, Sh2d1b2, Foxp2, Xaf1,
Tspo2, Gprasp1, Atp6v1g2, Usp20, Nek10, Slc25a42, Fbxo32, Bst2, Ano4, Dtx3, Akr1c14, Arhgap18, Grid2ip, Slx1b, Sox5, Ogt, Stk25, Fgd4, Myo3b, Csf3, Efcab12, Tmem266, Cfap43, Pdzk1ip1, Hdac5,
Acrbp, Dcp1b, Ikzf3, Pnrc1, Ddb2, Ldb1, Ssx2ip, Fyb2, E030030I06Rik, Smarca2, Bcl9, Cadps2, Ar, Map2k6, 0610009L18Rik, Ifi27, Rgl2, Ccl27a, Zfp219, Tnfsfm13, Nod2, Ccnl2, Dbp, Ushbp1, Ebf4,
Gsap, Cspg5, GM42641, Rdh5, Phf1, Fam8a1, Apol9a, Ptgr1, Tsc22d3, Cldn5, Hsd17b11, Thap3, Srgap3, Tcte2, Pld2, Khk, Izumo4, Cyp2a5, 5330438D12Rik, Atp6-ps, Npc1l1, Ca11, Atp6v0b, Mettl17, St6galnac1,
Mettl25b, Vav3, Sap25, Camk2a, Padi1, Abhd14b, Gm14267, Kcne4, Tprn, Slc27a2, Cln3, Npas2, Ppt1, Rad52, Kdm1b, Akap8l, Eeig1, Itln1, Rasd1, Trim12c, Slc23a1, Mok, TAZ, Etfbkmt, Stk38,
Birc2, Ankzf1, Mlxip, Gm19065, Unc5cl, Cntnap2, Exd1, Fgf1, Rad9b, Pts, Fn3k, Peli3, Enpp3, Npc1, Zmynd15, Cbx7, Zfp950, Hps4, Traf1, Gtpbp2, D630003M21Rik, Mkrn1, Zfp667, Ggnbp1, Cavin2,
Tnfrsf25, Stxbp3, Cmc4, Gm20605, Lama3, Ints6l, Zc3h11a, Ndrg2, Rspo1, Arhgef33, Cdk5, Rsad2, Tef, Plekha5, Rbm12b1, Plscr4, Ppox, C130074G19Rik, Chst10, Casp1, Ganc, Pnisr, AW146154, Mill2, Dcdc2b,
Ddo, Luc7l3, Nme3, Nr1d1, Cox7a2l, Ankrd29, Slc2a4rg-ps, Vsnl1, Zfp488, Gria2, Oas1h, Gm17334, Aktip, Kifc2, Ablim3, Carns1, Psg16, Slc27a1, Ybx2, Slc6a14, Pln, Cfap96, Hoxc6, Dcaf11, Atat1

Down-regulated or lower (250):
Cpsf2, Shisa8, Tubb6, Cstf2, Rbbp7, Bop1, Odc1, Ostc, Ssr1, Rbm19, Apex1, Xxylt1, Eif2s1, Scfd1, Tipin, Fsaf1, Smarca5, Uhrf1, Srp72, Mllt3, Slc35e1, Nudcd1, Dlg2, Nup98, Slc25a5,
Gins2, Pcbp1, Plekhg6, Itgb1, Hnrnpf, Nop58, Pitpnb, Pdia5, Polr1a, Mthfd2, Elovl1, Ppa1, Ccnyl1, Cep76, Ddx27, Qsox1, Ssr3, Rnps1, Mthfd1, Thop1, Prps1, Aqr, Abce1, Mcm3, Nsf,
Lman1, Lgmn, Rrbp1, Nop9, Aldh1a2, Htr1b, Xpo5, Pde3b, Sec13, Jpt2, Fkbp10, Timm23, Srp54a, Rtn4rl2, Tagln2, Tcof1, Psmd1, Gspt1, Eif5a2, Zdhhc15, Syncrip, Spcs3, Pa2g4, Ogdh, Ddx18,
Nme1, Drosha, Ppm1g, Pabpc4, Tubb5, Pdap1, Ly6c1, Ugdh, Dctd, Rhoc, Sec24d, Gemin5, Mgat2, Tfrc, Timeless, Mast2, Clptm1l, Tmc7, Rars1, Rapgef1, Tuba1b, Pknox2, Sh2d5, Plod3, Nup93,
Tspan4, Slc35a4, Sf3b3, Fbl, Trpm6, Morf4l2, Sec61a1, Nbas, Mybbp1a, Actl6a, Tfdp1, Gorasp2, Icam1, Il1r2, Arcn1, Ncapg, Ung, Txndc5, Ctps1, Sv2c, Hs2st1, Hars1, Tmed9, Casp8ap2, Exoc3l2,
Dhx29, Adpgk, Dkk3, Calca, Slc7a6, Ipo5, Ext2, Nasp, Elovl6, Eif1a, Kpnb1, Pgm3, Dkc1, Fam167b, Stard7, Lrrn2, Rangap1, Mthfd1l, Utp20, GM20390, Golim4, Gm10053, Lamc1, Slc39a7, Akt1,
Clic6, Id3, Mapkapk2, Nek6, Dnajc10, Ece1, Ran, Klf10, Ccdc127, Surf4, Tnfrsf1a, Col4a1, Wars1, Hsd17b12, E2f3, Eif4e, Gm5641, Sf3b4, Man1a, Cct3, Immt, Ddx1, Golt1b, Ckap4, Ruvbl1,
Tshr, Rpn1, Fam167a, Ide, Tmem97, Ptpn9, Ranbp1, Trabd2b, Eif4g1, Sec31a, Gemin4, Tbl3, Lrrc59, Atp6v0c, Slc6a2, Pwp1, Heatr3, Kcnd3, Gcsh, Lmnb2, Ipo7, Tpp2, Adam9, Erlin1, Col4a2,
Srpra, Mcm4, Copb2, Prpf31, Psmd14, Gart, Eprs1, Tfg, Dis3, Tmem167, Sting1, Nutf2-ps1, Tubb4b, Uck2, Alyref, Nacc1, Hells, Kdelr2, Serinc3, Prpf19, Anp32e, Adamts4, Mcm2, Pfas, Cdr2l,
Tenm3, Hs3st6, Topbp1, Slco2a1, Plvap, Myo1c, Exoc6b, Ephb2, Ext1, Gm10123, Kdr, Usp39, Tpm4, Ap2a1, Cdc25a, Lyar, Timp1, Rnd1, Nolc1, Abcf2, Medag, H13, Rai14, Emp1, Impdh1

Study: GSE113065
